Silenced gene: EEF1A1
Species: Homo sapiens
Database: CM4AI KOLF21J CRISPRi Gene Perturbation Atlas, Harmonizome

Up-regulated genes (342):
REC114, ETV7, SSBP1, SYBU, ZNF791, ASRGL1, RNF113A, C4orf50, RHOF, ANKRD53, OR8D4, RNF128, ZFTRAF1, PDGFA, SNRPB2, SCN2A, SH3RF2, AGPS, FSCN3, SMAD9, GSTK1, PKDREJ, DNAH10, MAOB, ZBTB12,
BNC1, PDPR, LPIN3, MSANTD1, SLC18A2, SLC1A2, KLK15, COL11A2, ZNF878, DUSP1, DCAF12L2, PNMA6A, DNAAF3, MB, PNMT, NR1I3, LRRN2, ADCY7, EVPLL, FAM78A, SYT15B, MIS12, PSAP, GNRHR, TSLP,
RADX, PFKFB1, COL7A1, CHADL, RHBDL1, OR2J1, CER1, RNF227, FCER1G, RPL26, CD53, CUTA, ARHGEF38, OR2A7, CNTNAP3B, DPH2, EQTN, BCAS1, ZEB1, CEBPA, TEKTIP1, GRIA3, ERICH4, H2BC8, NSMCE1,
CRYBB3, PRMT1, SKIDA1, EZH2, FAM107A, NT5E, HPS1, HTR3A, ATP7A, SLC13A5, RBM4, EBF4, CBX1, VEGFD, C11orf24, NAT1, C17orf107, VDAC1, G0S2, RPS16, OR52H1, GON4L, LDB3, MYO18B, CAPS,
SLC44A4, ACAA2, S1PR3, PCDHB13, CCL26, GUCY2C, TMEM88, ARHGAP40, STYXL2, LEF1, MPI, PPP1R3B, UBE2I, CNIH4, MRO, CDKN2D, PRKRIP1, RAP1GAP, HHIPL1, MTHFR, KMO, RASD1, YIPF6, PTGES3L, LITAFD,
DMAC2L, ZNF571, TEX53, FGF21, C1QL2, MRPL49, ADAM29, ERRFI1, MAGEL2, AMY2B, SIGLEC10, LIAT1, SPRR2F, VKORC1, CCDC163, SDHAF3, ZFP69, RNASE6, DCAF12L1, ANP32B, SLA2, WNT9B, EGR2, MRPL2, SYT1,
TMEM132D, S1PR1, ATP5IF1, ORM2, RSPH1, CCDC177, EPHB3, ADIPOR2, A1CF, RHOV, C11orf96, SFR1, NLRP1, LAMP5, LIN37, TNFRSF10D, MCOLN3, COA1, RPL3L, ARF5, BEND5, RHPN1, DNAI3, DKKL1, BTF3L4,
ATP2B1, EMP1, CMTM6, STAC3, IMPG1, CMTM2, P2RY11, MIEF2, PF4, GABRG1, BDH1, MAGED4, ACSM1, RBM44, GSTT2B, SAPCD2, LRRK2, ATP10B, RPL36, SPIN2B, LGALS7B, MSMO1, ENOPH1, ERCC4, ALDH1A2,
RPS15, EMP3, AQP5, CRYGS, ADAMTSL4, SOX30, CAPN3, PRODH2, STK25, MYO9A, SNAI3, RAB3A, DIS3L2, RTL9, FBXO8, XRCC1, B3GNT4, SERP2, ARID5A, EMILIN1, TNFSF15, GNA15, CD151, MLKL, KCNN4,
IFIT2, CHRNA4, GRIN3B, NRG2, KCNJ4, UTS2, ZNF658, CALY, NUDT17, SLC22A6, SAMSN1, ISLR2, SEM1, BRICD5, CDCP2, RAB9B, SMC1B, MMD2, DDOST, RTP3, ENTPD3, EPCAM, IQCM, CREG2, IL17B,
MICOS13, CKB, C11orf86, SMOC1, BOC, ERVFRD-1, TMEM238L, FYB2, FRAT1, GBX2, PEMT, MYH7B, GRID1, POTEJ, SOST, GTF3C5, GIPR, SLC5A11, ZNF750, RPL21, IFIT3, SERF1A, H3C13, TSPAN18, ACE,
C20orf204, WDR90, CFAP53, SEC61G, JOSD2, RPL29, HTR3E, TRIL, ADCY4, FAM43A, CFAP68, HSPA8, MTHFSD, DCDC2, PML, CYB5R2, CCDC22, CCDC39, ATP12A, C3orf80, CYP11A1, SNX18, PPIE, MKX, HDAC11,
ZSCAN22, ZNF534, MICALL2, OXER1, GABRQ, SLC68A1, CD7, DAXX, ELL3, IZUMO4, CCDC38, EMC9, H4C1, TTC6, ZNF491, PIBF1, SYF2, C18orf63, A2M, CACNA1G, PHOSPHO2-KLHL23, GALNTL6, DPH1, HNRNPA0, FGFBP1,
SERPINB8, AZGP1, GDPGP1, PRSS51, HACD3, TAS2R30, PPM1J, CDCA7, C11orf52, KXD1, TSSK6, MYH15, GPX2, GRB10, OSTC, KISS1, RHEB
